Gene list: Oxaliplatin-1.31 mg/kg in Saline-Rat-Bone marrow-0.25d
Species: Rattus norvegicus
Database: Enrichr library DrugMatrix
Set type: genes differentially expressed in rat or human cells and tissues after a compound
Resource: https://ntp.niehs.nih.gov/drugmatrix/

Up-regulated or higher (295):
Myh9, Cltc, Lcp1, Rbm8a, Scarb1, Rnaset2, H2ax, Tfrc, Tgoln2, Snx3, Anxa1, Ccdc47, Hipk1, Macroh2a1, Plac8, C17h6orf62-ps1, Hprt1, Pglyrp1, Zfx, Uba2, Nedd4l, Mxd4, Ankrd10, Babam2, Smim7,
Sh3bgrl3, Gclm, Atp5mc1, Fgf9, Urod, Xpo7, HIAT1, Lsm12, Rnf130, Med24, Rab5if, Pdlim1, Lcn2, Popdc2, Wdr13, Top1, Cd63, Vim, Rnf10, Rab8b, Rmi1, Pan3, Fgl2, Mmp9, Mogs,
Notch2, Cd36, Ndel1, Rec114, Irf7, Serp1, Stt3b, Sec11a, Rsad2, Ets1, Stmn1, Glod5, Tsc22d4, Tagln2, LOC120101643, Atp5mf, LOC366772, Gabarap, Zfp260, Uso1, Lig4, Clec4a3, Alox15, Dstn, Ttyh3,
Rbm39, Ahcy, Srsf5, Eef2, Fth1, Ifngr1, Ppm1a, Copb2, Ifit1, Zc3h15-ps3, Morc3, Pnp, Rhog, Arpc1b, Gdi2, Ptpn11, Hp1bp3, Adora3, Tmcc2, Med1, Rpl32, Rnasek, Tmed9, Resf1, Incenp,
Gpnmb, Npy, Ttn, Mdh2, Prr13, Ghdc, Txn1, Dnmt1, Cd44, Hnrnpa1, Ncapd2, Ppfibp1, Calm2, Ogt, Nisch, Rasa3, Snx5, Il2rg, Dot1l, Acly, Cenpt, Fmnl3, Runx1, Rpl23, Rpl6,
Slc30a9, Uhrf2, Atp2b1, Pecr, Ywhah, Arl8b, Furin, Glul, Tmed2, Fcmr, Vps51, Cdkn2c, Hmga2, Use1, Bola1, Tpt1, Tmed7, Gripap1, Cdh1, Ppp1r18, Lilrb4, Eif5, Kdelr2, Hnrnpk, Prg2,
Zfp36l1, Lypla2, Bpgm, Txnip, Nfe2, Nek9, Sptbn1, Cert1, Slc40a1, Tln1, Mpst, Psme2, Ssr2, Dnajc9, RGD1561181, Cr1l, Dusp7, Ndufa5, Acyp1, Adrb2, Mknk1, Ncl-ps1, Plekhb1, Stradb, Rab27a,
Lgals3, Ucp2, Trak2, Xpo1, Tspan3, Hectd1, Selenow, Zfp36l2, Nme2, S100a9, Espl1, Hp, Irak1, Dennd5a, Rps6, Galnt2, Fbxw5, Ptpn6, Rbbp7, Os9, Akap8, Hk1, Fam193b, Ldhal1, Stard7,
Ggh, Srsf11, Glcci1, Hck, Sdcbp, Dock8, Jtb, Sltm, Cdip1, Akt1, Derl1, Ppp1cb, Rere, Selenof, Ceacam1, Arhgap45, Wipf1, Cfl1, Rps19, Ypel4, Brox, Zcchc7, Cnp, Nup210, Cs,
Rnasel, Ptcd3, Prkdc, Tnfsf13, Chmp5, Jmjd1c, Hspa5, Lcp2, Rpsa, Ubr5, Vdac3, Hnrnpm, Vwf, Uqcrh, Gsta2, Bex3, Cd53, Ube2b, Mrfap1, Srgn, Tuba1b, RGD1564906, Cd48, Ccl6, Abtb1,
Ccnl1, Swi5, Rack1, Mki67, Ca2, Clk3, Ptprc, S100a4, Atp5f1c, Hmbs, Rps11, Cblb, Ankrd13c, Gusb, Rps15, Mast3, Etnk1, Fem1b, Cd37, Gmfg, Diaph1, Cox5a, Rab24, Sub1, Impact,
Atp6ap2, Son, Igfbp5, Stk10, Jchain, Myo9b, Lamp1, Bst1, Cept1, Tcp11l2, Inhbe, Lyz2, Snrpel1, Cnppd1, Rb1, Spcs3, Rpl10, Psmd2, Myadm, Tbce

Down-regulated or lower (305):
Rbm22 Gar1 Spc24 Rab11b Cmtm7 Papss1 Tyrobp Id3 Psmb10 LOC120102456 Serpina3m Hspa8 Cdk1 Atp1a3 Katnbl1 Amfr Ndufb8 Map3k12 Sparc Rapsn Dhrs11 Eif2s2 Emc6 Ctdsp1 Usp3
Btf3 Bms1 Apoa1 Anp32e Exosc2 Limd2 Nudt21 Anapc15 Col10a1 Ifrd2 Sap18 Kansl2 Rrm1 Eif4g2 Cc2d1b Prdx2 Racgap1 Prc1 Banf1 Mrps24 Cndp1 Coa5 Ube2v2 Polr2i Mtch2
Ubxn6 Cdc42 Nsun2 Ran Ibsp Tmpo Gata1 Adra2b Slc66a2 Ckap5 Mat2b Ybx3 Mrpl10 Cib1 Pik3cd Carhsp1 Med20 Cbx5 Mrps12 Akap4 Hspe1 Pabir1 Bnip3l Rpl12 Unc119
Copz1 Pgap6 Bzw1 Psmd13 Ciao2a Isca1 Cyb561a3 Slc7a7 Mrps16 Puf60 Arid2 Snrnp40 Mbd3 Gss Ccna2 Rbm3 Lamtor1 Mpp1 Utp3 Pip5k1c Sdhb Cycs Atg101 Ptpa Habp4
Dusp2 Sae1 Hal Odc1 Gtf2b Rrp7a Psme4 Ciapin1 Dohh Fcf1 Bloc1s2 Eef1g Tubb4b Spp1 Baz1b Slc14a1 Ube2f Ddx1 Map2k5 Pmvk Rbm10 Eif3g Marcksl1 Syk Zfp414
Rnps1 Psmd6 Dennd4b Polr2c Btg2 Farsb Nptxr H1f0 Sbk1 Ccr5 Vdac2 Prkd3 Prph Pts Psmb3 Tnfsf12 Rpl10a Usp5 Isyna1 Bcas2 Hemgn Smad5 Eif2s1 Actl6a Slc4a1
Mta2 Cnot8 Khk Eef1b2 Ube2z Thpol1 Rps3a Csde1 Deaf1 Pth2r Ddx27 Col9a2 Fzd5 Sert1 Hmgn3 Git2 LOC685548 Larp7 Ppp1ca Alas2 Phb2 Or7a38e Prf1 Cyp1b1 Cdc25b
Ndufs7 Akr1a1 Usf2 Ppp1cc Mrpl28 Cnpy3 Rexo2 Cdc45 Vps29 Rpl21 Mgst1 Brd2 Emc3 Cotl1 Atp5f1d Hmox1 Ppa1 Ubqln1 Luc7l2 Atp5f1a Pycard Bach1 Abcb10 Lsp1 Tusc3
Tmem176a Amigo3 Fbl Pi4ka Prpsap2 Fermt3 Alad Orm1 Exoc3l4 Nap1l1 Sf3b2 Atp6v1c1 Isca2 Fip1l1 Pklr Sars1 Psmd3 Arf5 Ubqln4 Zmat2 Slpi Bysl Atp6v0b Hcfc1r1 Arpc1a
Atp5mc3 Rhoa Rpp30 Mob2 Numb Pcsk7 ARD1 Ctbp1 Trappc1 Slc6a18 Stk38 Il16 Maf1 Gnb1 Acta2 Rhoc Tfdp1 Ppp3ca Tnpo3 Nlgn2 Erp29 Dhrs1 Lyar Prps1 Ypel3
Kntc1 Abt1 Bsg Cnn2 Cxhxorf38 Tbca Cavin2 Rps20 Gars1 Psmc4 S100b Cox7a2l Rpl35a RGD1563521 Rgr Stmp1 B3GNT1 Hmgb2 Gadd45a Manbal Sumo3 Tp53 Dazap1 Hdac1 Kcna2
Smco4 Setd1a Lamtor2 Nudt16l1 Sms Mgat3 Fam89b Ints13 Gstp1 Nap1l4 Fam111a Ptp4a3 Samm50 Srd5a3 Anapc11 Acp5 Gda LOC100912041 Cops9 Rpl39 Taldo1 Hbs1l Slc7a9 Rai14 Tpm4
Guk1 Ywhag Ptpn18 Gpx3 Anapc2
